Organism: Homo sapiens
Source: Harmonizome dataset LINCS L1000 CMAP CRISPR Knockout Consensus Signatures
Set type: gene perturbation
Association: gene-gene associations by differential expression of gene A following perturbation of gene B
Measurement: gene expression by L1000 assay

Increased expression (250):
GNAS, NVL, SCGB2A1, ESR1, TMEM45A, PEG10, COL4A5, AQP3, TIMP3, MOXD1, SPON1, KIF20A, ASPN, HOXB2, COG7, AUTS2, BCAT2, NREP, SPRED2, THBS2, ALDH3A2, ACAT2, RNF130, AURKB, PON3,
EMX2, CNPY3, SOX11, LAPTM4B, MUC16, ITGA4, CP, CELSR1, RIPK4, BPHL, BEX3, FGG, CRABP2, CYB5A, DEGS1, PDZD2, NQO2, TFAP2C, ATP2B4, FASN, ANOS1, EMP2, BIRC5, ANP32A, TMEM204,
CD200, LDOC1, S100A8, NXN, MEIS1, LAMP3, HOPX, GSTA4, SFTPA2, WFDC2, IFITM3, TUBA1A, LUM, LY6E, SPRY4, UNC13B, PAFAH1B1, SDC2, KCNS3, LIMCH1, SFTPC, ESRP2, CEP15, CRIP2, TPM4,
A2M, CLIC5, L1CAM, SPRY1, BCHE, VPS72, DNAJA3, RAPSN, MFAP2, CLNS1A, CALD1, MLPH, FUT1, BTBD3, RTN1, SDC1, COXFA4L2, ALDOC, DICER1, HPGD, SERPINB3, GUSBP3, MECOM, SRSF1, IGFBP3,
ADAMTSL3, LGR5, RAB25, HNRNPA3, EXPH5, SFTPB, PSMD10, PER3, RET, FIS1, SPINK5, SEPTIN10, CHI3L1, OBSL1, RPL10, RRS1, CYP2B6, TACSTD2, VANGL1, PPL, C4BPA, SLIT2, RETREG1, DHFR, TMPRSS4,
AKR1B1, SFTPD, FLOT1, TIA1, CST6, MLEC, NOTCH3, DENND2B, MREG, VKORC1, HMGCS1, TMEM230, LTB, SLC47A1, HLA-DQA1, BEX1, CDCA3, NELL2, EXT1, ENSA, NR2F1, ERBB3, NFATC3, USP18, SEMA3C,
FBXO28, HOXB6, GINS1, EFNA5, ENO2, PCGF2, NETO2, FLRT3, PAFAH1B3, DHCR24, MYH10, GPC3, TLN1, POLR2L, TNS1, KLHDC3, MAP7, ADAMTS1, ARID4A, LTA4H, COL3A1, TRMT5, CCT5, PLS3, TCF4,
SIX1, HAGH, ZDHHC11, PIP4K2B, BCL2, RNASEH2A, DPYD, KRT1, SCGB1D2, RARRES2, SLPI, MTA1, XPO7, COL4A6, CD164, SDS, DHPS, GTF2I, PMM2, KIF1B, TMSB15A, ABCB4, STX10, SALL2, CALML5,
SHTN1, NAP1L4, ALB, CBS, NELFCD, PRPS1, IFT81, PEA15, RCN2, MTRR, GDI1, MMP11, SPOCK2, CALML3, HOMER2, CSK, PON1, ANKS1B, CXCL14, F12, GRHL2, CS, HAMP, FOXC1, ADAM28,
GLO1, MPZL2, PHB2, TRIP13, CYP2A6, SRSF6, DYNC2H1, FMO2, TUBB2A, HMGN2, PPFIBP1, IDI1, NUSAP1, SERPINB4, MTARC1, PCOLCE, PSMF1, ECHDC3, SERPINA5, CENPF, JPT2, TFAP2A, KCNN2, MARK1, HMGB3

Decreased expression (250):
BMP4, MT1X, S100P, DKK1, MT1H, SAT1, MT1G, CFD, AKR1C3, ADIRF, TIMM22, MT1E, GPX2, MT1F, MT1HL1, HERPUD1, ZBTB18, SLC38A1, SPINK1, AOC1, CXCL3, DHRS2, MT2A, CALB1, CYP1B1,
H2BC5, MT1M, RRAGD, CDKN1A, APOD, MAFB, DDIT3, PITX3, CLU, POU2AF1, AREG, GPRC5B, OLFM4, ALOX5, SERPINE2, BTK, CHAC1, FBXO11, LGALS3, HEPH, MAP1LC3B, REG1A, MYBPC1, TEX10, DUSP5,
LGALS4, KRT20, HMGCS2, CDH17, TCN1, HSPB1, KCNJ16, PENK, FTH1, CCNG2, HS2ST1, BTG1, BIK, GPM6B, SLC35D1, VWF, CYRIA, CYBA, CRYAB, STC2, REG3A, H2AC8, SMURF2, ARL4A, ARMCX3,
CXCL13, BIRC3, TOB1, PRPS2, SLC26A3, PHLDA1, TGFA, PLIN2, CXCL5, CXCL8, CAV1, CKS2, KLHL24, BMP6, ICAM2, AQP1, ANXA1, NTRK2, PTGS2, SMAD3, SDC4, DEFA5, CD38, H2AC6, SULT1C2,
RRAGC, GPRC5A, GALNT1, LSM5, ALDH1A1, LY75, SLC39A4, ATP2B1, TIMP4, ACTC1, LTF, S100A10, P2RX5, GBP2, PLOD2, TGIF1, PLAAT3, CHPT1, CA12, AK4, ZBTB10, HOMER1, CRISPLD2, SLC30A1, SLC7A11,
CYTIP, PDK4, CSGALNACT1, CRYBG1, GSTM3, ERP44, UPP1, RAP2B, SLC3A2, FERMT1, IER5, RAB9A, IL33R, ELF1, CHST2, GATA6, LIPG, BTG2, SLC39A14, PCSK5, PDLIM4, CHST15, PCP4, ADM, HAUS3,
SPOP, PLA2G2A, HIP1R, PRSS3, VCAM1, RAB29, EMP3, DEPTOR, SERPINA1, KLF2, NUDT4, KYNU, CNOT4, COL11A1, NUP58, HSPA1A, HSPA2, OFD1, IRAG2, ZNF91, KLF10, ZBTB16, NAMPT, AKAP7, MS4A1,
AKAP12, HSPH1, ANPEP, GUCY2C, EREG, CCL20, SCRG1, ARHGAP6, NRCAM, SRPX, S100A6, UST, TIMM17B, CLCN4, NAV3, RIPK2, CCDC69, GALNT3, GMPS, PARM1, PPP1R16B, BCL10, MCTP1, DNAJB4, RNF6,
MAP4K4, ITGB4, TMBIM1, AKR1C1, XK, NPY1R, TIPARP, ACSL1, G0S2, RETSAT, SLN, EAF2, F2RL1, H1-2, KRAS, RHOB, FXR1, KDSR, EGR1, PPARG, ZNF654, SRC, PLCL2, TPK1, GALNT10,
BMP2K, TPD52L1, C1GALT1, SYNM, PTBP2, MAFG, DES, SRPK2, THBS4, CAPZA2, DNMBP, IGFBP6, EFNB2, PIP5K1B, SLC2A5, CNR1, DRC9, DEFA6, MKNK2, RELB, RCAN1, ZEB2, MMD, ACKR1, HMOX1

Set: CD2
CD2 molecule. CD2 is a surface antigen of the human T-lymphocyte lineage that is expressed on all peripheral blood T cells (summarized by Sewell et al., 1986 [PubMed 3490670]). It is one of the earliest T-cell markers, being present on more than 95% of thymocytes; it is also found on some natural killer cells but not on B lymphocytes. Monoclonal antibodies directed against CD2 inhibit the formation of rosettes with sheep erythrocytes, indicating that CD2 is the erythrocyte receptor or is closely associated with it.[supplied by OMIM, Jul 2010] (NCBI Entrez Gene Database, 914)
Link: https://ncbi.nlm.nih.gov/gene/914
